paracetamol
Homo sapiens, DSigDB

Evidence: expression signature from Connectivity Map microarrays

Down in HL60 cells (2):
NCKAP1L SLC16A3

Up in HL60 cells (35):
- NRG1 (neuregulin 1)
- DSPP (dentin sialophosphoprotein)
- RPL21 (ribosomal protein L21)
- TJP3 (tight junction protein 3)
- RBPMS (RNA binding protein, mRNA processing factor)
- OSBPL10 (oxysterol binding protein like 10)
- KRT14 (keratin 14)
- LRTM1 (leucine rich repeat transmembrane protein 1)
- SNORA27 (small nucleolar RNA, H/ACA box 27)
- SCGB2A1 (secretoglobin family 2A member 1)
- PTGER3 (prostaglandin E receptor 3)
- CD6 (CD6 molecule)
- SUPT20H (SPT20 homolog, SAGA complex component)
- NMUR1 (neuromedin U receptor 1)
- SPAG8 (sperm associated antigen 8)
- BPY2 (basic charge Y-linked 2)
- SULT1C2 (sulfotransferase family 1C member 2)
- GPR88 (G protein-coupled receptor 88)
- SNORD102 (small nucleolar RNA, C/D box 102)
- TRPC7 (transient receptor potential cation channel subfamily C member 7)
- KCNQ4 (potassium voltage-gated channel subfamily Q member 4)
- TSPY1 (testis specific protein Y-linked 1)
- BFSP1 (beaded filament structural protein 1)
- KCNB2 (potassium voltage-gated channel subfamily B member 2)
- LOC57399
- CAVIN3 (caveolae associated protein 3)
- HPR (haptoglobin-related protein)
- LINC01963 (long independently transcribed non-coding RNA 1963)
- PAX8 (paired box 8)
- KCNQ1OT1 (KCNQ1 opposite strand/antisense transcript 1)
- PRDM2 (PR/SET domain 2)
- TLX2 (T cell leukemia homeobox 2)
- RPL21P28 (ribosomal protein L21 pseudogene 28)
- MAP1A (microtubule associated protein 1A)
- SLC35E3 (solute carrier family 35 member E3)

Down in PC3 cells (1):
- APP (amyloid beta precursor protein)

Up in PC3 cells (1):
DCAF7
